Organism: Homo sapiens
Source: Enrichr library HDSigDB Human 2021
Set type: gene signatures collected for Huntington's disease research
Resource: https://www.hdinhd.org/

Genes (745):
MAPK1 OGFRL1 RPS6KA5 GABRA4 NANOS1 CNTNAP3 ACVRL1 CAMKV CA11 CMYA5 PPP4R4 TRIM37 CEBPA TEF PRKCZ ZNF365 DLGAP2 BAIAP2 PPP1CB CD4 TMEM14A CNTNAP1 RGS4 FGF14 UBE2G2
PTCHD1 AJM1 ITPKA ARPP21 RAB6B INPP4A N4BP3 RYR3 GAS7 LMTK2 HOMER1 INF2 TDRP FST MMP17 ARPP19 PPP2R2C ADAM23 SRXN1 LRRK2 GALNT17 FRAT1 KCND2 KCTD1 PPP1R16B
PAQR9 DAPK1 LPCAT4 CDH7 TOMM70 GLCCI1 ATP2B2 KCNQ3 ACTR3B EPYC PARD3 SLC6A6 DGAT2 CABP1 PTPN7 TNK2 ETNK1 GRM4 PCP4L1 ADPRHL1 TOMM20 GRID1 RBFOX1 CACNG3 SEMA3A
RAPGEF2 GPR83 FAM43A MAL2 SERPINE1 KDM7A SCAMP1 ABI1 JPH4 KITLG SYT16 GPR155 RMND5A FGF3 JADE2 SLK IMPG1 SOCS5 AKT3 NEFL DMKN GGA2 GPR12 HSPA1L FRAT2
PLK5 RASD2 PLD3 CLVS1 PRSS23 CACNB1 RHBDL3 PPP1R1A CRTC1 PHACTR1 DLG2 NLGN1 CPLX2 FNBP1L GAD1 TCAF1 IPPK HMOX1 ACE RERG SCUBE3 PRKAR2B INSYN1 MYT1L ENO2
INPP5J CHRM1 LMO2 YPEL2 MCTP1 RNF150 BAG5 DRD1 RIMS1 LRRC7 DGKB AVIL TLNRD1 ADCY5 ANO8 UBXN2B P4HA1 CRACDL TMEM121B ARHGAP32 PLXNA2 AKAP5 CYFIP2 CROCC CYP46A1
PDXK ACTN1 FAM78A RIC8B SEPTIN5 GMPR RARB PLXDC1 NAP1L1 SEZ6 HTR1B CAMKK1 PRKCB ARHGEF2 INSIG1 CRYBG3 TMOD1 GRIPAP1 ZNF385B PPP1R2 MN1 JPH3 NBEA CNTNAP3C DLG4
DGKZ ATF6 PRRT2 RRAGD PRKCE TMEM132A GALNT1 RASGEF1A ACY1 GRIN2B ATXN1 KRT9 CISH TUSC3 ITPR1 CYLD IGFBP6 DCLK3 CBFA2T3 CHRNA7 MINK1 SCN8A PPP1R9A DIRAS2 KIF17
SMAD3 PCDHGC5 CACNB2 PDE2A SOWAHA FHIP2B DDN TRIM46 GABRD THEM6 ZSWIM6 LRRC10B TMEM132B GHITM SLC2A13 CCDC149 ITGA5 MACROD2 OTOF AP1S1 PCMTD1 CALM2 PLD5 RAB40A GTF3C1
PJA2 SLC9A5 GPR158 SHANK3 RYR2 PDPK2P LINGO3 CALM1 TBC1D8 ZFYVE28 SH2D5 ACVR1C CLDN5 RAP1GAP RUNX1T1 SLC24A4 FBXO32 NPTX1 IER5 SPOCK3 GPR27 PPTC7 EGR3 AGO4 TACC1
ATRN CDH8 REM2 ABCC8 IQGAP2 SEMA7A ABI2 EPB41L1 KSR2 LRRTM1 UPB1 RBCK1 FBLN5 CACNA1I RASL10B PFKP PPP1R2P1 AKAP9 PITPNM3 NTRK3 OPA1 SLMAP NEXN PHEX MYH10
ST3GAL5 AREL1 NDRG4 OSBPL8 CHRM4 USP45 HRH3 NRXN3 SYNPO DCLK1 PLPPR5 CNST PCDHGA6 ADRA2C PPP3R1 SYNE1 KCNB1 SH3RF2 GNG7 SYT2 SCN2A ACKR2 CACNA1C PDZD2 FUT9
DACH1 HPCA OGA VGF GPR6 TIAM2 MAST3 SKIL MTCL1 SNTB2 WNT8B VAT1L ROR1 ADORA2A VWA7 SHB HTT RTN4RL1 GRIFIN KDM3A SRPK1 PSD CCDC92B AMZ1 JCAD
ZNF76 RAP1GAP2 CNR1 SYNPR GPD1 NRGN C2CD5 TRIM44 ZSWIM5 KIAA1549L PDE10A SCRN1 UBTF CLSPN SCN4B AGAP2 LYNX1-SLURP2 DUSP14 RYR1 MRPL16 NGEF ATP8B2 MYO1B SRPX RGS14
PRRT3 CCNG2 AJAP1 KCNS2 SLC12A5 ABCC12 SPINT1 KLF16 PMEPA1 LDLRAD4 CDKL5 FMNL1 ENC1 IL34 CA12 ANKRD35 IVNS1ABP CHRFAM7A PRKCI PTPN5 PENK TUBA4A NRG2 STRN KCNAB1
TMEM158 SP9 FPGT C2CD2L LYNX1 HTR4 BCL11B NHSL2 CTXN1 SGPP2 SMAP2 TMEM161B DRD2 ADRA2B FAM135B CALN1 SACS SYNDIG1L RASGRP1 VRK1 DMTN PGRMC2 SLC24A2 COPG1 DGKH
GALNT13 ABI3BP CAMK4 UNC13A CHN1 SLC32A1 CCNO ITGA9 ADD2 DOC2B PWWP2B C1QTNF12 IGFBP4 GPR139 CALM3 MYO3B LIN7B ANO3 SEC14L3 CACNA2D3 GCNT2 RGS8 FAM184B ERICH3 OPRK1
DNAJC7 SNAP25 LPGAT1 SPATA2L CNTN5 GSG1L NREP SLC25A25 CNKSR2 ARF3 SPTBN2 MPPED2 PRELID3A TTLL11 PAPLN PXDN DGKI CDC42EP3 FAM110B PCSK2 MAPK4 ICAM5 GRIN2A FAM163B PLEC
ANKRD50 SLC8A3 FIBCD1 GASK1B SLC22A3 WIPF3 SLC16A6 ZBTB18 CAMKK2 SPNS1 ADAMTS3 ACTN2 RIN1 DOCK3 PTPRJ ANKS1B BCR GNB2 SCN2B KLK8 PSD3 GRM1 SEC14L1 NEDD4L NPAS2
SH3PXD2A SYNPO2 RXRG KCTD16 MAN1A1 CRISPLD1 SCN3A NOL4 RASGRP2 PHF24 PDE7B SLC4A11 NPTX2 SHISA9 LRTM2 PCDH7 RAB15 TAMALIN CDH4 COCH SMPD3 KALRN ANKRD33B KCNA1 ZRANB2
ATP2B1 SACK1D KLHL2 H2AX SLC1A1 GRIA2 INHBA MXD1 FOXP1 IRF2BPL MYO5B KAZN ALCAM SLC8A2 CALCOCO1 SBSN MAPK6 SRRM3 JAG1 NETO1 NCKAP1 GPCPD1 ELAPOR1 STK32C SMG5
CDK19 CACNA1H THSD7A CDH9 DLGAP3 TTL PHYHIP PLK2 GPR26 KCNJ4 CYP2S1 DEPTOR PLEKHG5 GPX6 BAG4 RASGEF1B NCDN TBC1D4 GPR137C CNTNAP2 CNTNAP5 PTK2B MGAT5B HRAS KCNT1
NAB2 FHIP1B GCC2 PLCB1 CCN2 MYH7 DNAJC5 CEP126 FRRS1L REPS2 TPM1 ASIC4 PLEKHA5 HIPK4 TGFA FCHO1 CLIP4 PPP1R2B ANKRD63 CHRNA4 GNAL GDPD5 POU3F1 PTCD1 UNC13C
CITED4 SYT12 B4GAT1 FRMPD4 CCM2 FZD3 NPTN CAMK2A TMPRSS6 GRIK3 TESC COQ8A ASPHD2 MAFA ARG2 RNF112 MADD IER5L PGBD5 KCNQ5 CDK5R1 TMEM200B CAMK2B CELF1 TFRC
STK32A HPCAL4 OSBP2 CNTNAP3B TTC3 CTTNBP2 PPP1R1B SORCS2 CAMK2N1 ADGRF5 RAPGEFL1 KLF9 PTPRVP KCNA4 CBX6 ATP1A1 PRKCG PCP4 PDPK1 ALDH1A1 B3GNT2 ZBTB7A MAS1 KDM4B ADCY9
NPTXR ADAM22 PRKCH SLC39A10 KRT10 SPRED1 NETO2 CNTN4 KCNH3 PLXND1 TSPYL6 NECAB2 ARHGEF9 C1QTNF4 AGFG2 ARHGAP20 GRIK2 CREG2 VTI1B PPP3CA ATPAF1 RAB40B KCNMA1 KCNAB2 GPRIN3
RPUSD1 ZNF706 SCRN3 SPATA13 SEMA6B ZNF180 YWHAZ CAP1 TBC1D30 GPR88 RBP4 RHOBTB2 BRINP1 SYNGAP1 SPEG SYT6 TTC19 ZFPM1 GRM5 CAMK1D GSK3B ARHGAP10 GRIN1 DOCK4 KCNH4
EXTL1 EGR2 PDE1B MYH7B RGS7BP RPS6KA4 HECW2 AFF3 ASPNAT REEP1 ATP2A2 ELMOD1 ERF GNB5 NEURL1 ID4 RGS9 CACNA1E KCTD17 RAB40AL PDP1 FOXO1 PPP1CA CREBRF LZTS3
MEIS2 ASIC1 EPOP LYST ACAP3 ABLIM2 MBTPS1 PPP1R12C ST8SIA3 MTPN CAP2 CCR6 AKAP11 HRK AP1AR PPP1R9B KCNIP2 KIF5C CACNB4 NDFIP2 IGFBP3 SORT1 DOK4 PITPNM2 NECAB1
KCNQ2 OTULINL GRIA3 DCC S100PBP TSPYL1 TLK1 FAT3 SNX25 SEMA3E CDK17 GUCY1A1 DDI2 MTUS2 CHST15 PLCXD1 FBXL16 CX3CL1 RELN GFOD1

Set: Genes Down-Regulated In The Astrocytes Of zQ175 KI Mice Vs WT At 6 Month Old GSE124846
Study: GSE124846
